Organism: Homo sapiens
Source: CM4AI KOLF21J CRISPRi Gene Perturbation Atlas, Harmonizome

Up-regulated genes (254):
HSPB9, SMIM38, SLC23A3, MC5R, H3-7, ZPLD1, ATOH8, ELL3, SLC35D2, UNC93A, AOC3, USP22, ST18, LRRC32, NT5C1B, APBB1, KCNB2, HUS1B, RIPPLY2, OPRM1, TERB1, RAPSN, TMEM191B, SCGN, CD177,
PEAR1, LOC102724877, TRPC5OS, NFILZ, NDRG1, KY, MB, ACSM1, SLC10A6, MLN, TIMD4, ATP13A3, SLC18A3, TMEM176B, HPCAL4, FFAR4, SMPD1, ROPN1L, ADTRP, ODF1, CASP3, UGT2B11, FAM220A, MUC22, CYGB,
CLDN19, DNAAF4, LCNL1, TLE3, CFAP276, FRRS1, TNNI1, MOBP, ANKRD65, TPBGL, SLCO1B3, GJB3, TMEM101, LY6H, C7orf33, SEPTIN12, AMIGO3, ATP6V1B2, ZNF804A, HEPHL1, VSX2, TM4SF19, CFAP47, TRAPPC3L, PPP1R14D,
PRND, NUTM2F, TBXT, C16orf95, CFI, TG, SLC16A11, ZSWIM1, HTR3C, MSANTD1, AMPD1, ARMS2, WFDC13, ZAR1L, GIMAP4, HES7, SEL1L2, ZNF71, SPAG8, MFRP, C10orf90, TDRD10, LRRC8E, RBM44, CHUK,
TMEM179, CORO2A, DPEP2, LEF1, LMNTD1, TMEM205, C2orf78, KNDC1, LHX5, ABLIM3, PKP1, SLC22A10, PAM16, LRRN4CL, TLDC2, TENT5D, TBX10, LSM14A, MCM8, ISL1, GRB7, EPPIN, SLFN14, AKAP17A, FGF12,
FOXN4, AMDHD1, NUCLEOLIN, OR56A3, NSUN3, H1-6, ANKRD53, AGO1, SERPINB4, ADGRF1, UQCC6, KCTD21, C1orf232, ACVRL1, C9orf57, MFN1, APOL3, NWD2, MCHR1, EBF3, SLC2A5, PDCD1, SCN2B, DIRAS3, LANCL1,
OR56A4, ACP4, SAXO3, FAM131C, MYOT, PTGDR2, MED9, PCDHGA3, MYH15, ADAM18, KLF1, CIMAP1D, GATA4, APH1B, POMT2, MRLN, TSBP1, H2BC1, SHOX, SPAG6, GPR6, CPHXL2, LRRC15, SIGLEC16, TEX101,
SPEM1, SLC7A2, NME5, C8orf74, B3GALT5, LYZL2, DAPK3, CDK20, OR5A1, RNF113B, LKAAEAR1, TMA7B, IL17RA, KCNE4, EIF3CL, DIPK1A, ATP10B, PTPN22, EFHB, TMEM150B, HLF, GGN, EDN3, ELAVL3, TAS1R1,
FOXR1, CCDC17, HBG2, SLAMF1, GPR151, FAM9B, PSMB7, TNFSF9, BHLHA9, RD3, OSGIN1, SFPQ, LRRC56, NPPB, PROZ, P2RY6, GNAT2, THSD1, SLC25A34, SH3BGRL2, BTBD3, IMPG1, FXYD2, SMPD3, PCDHGA7,
NPIPB8, SIGLEC11, SYNPO, ECEL1, QPRT, LY6K, ADH6, GUCY1A1, NR1I3, POU2AF2, CYP2E1, TIGIT, VN1R1, AFF4, ITPRID1, ZIC4, CHRFAM7A, THBD, DRP2, GNG13, TAGAP, TRIM10, PITX2, CALML5, CCDC116,
PIWIL3, SLC28A3, TLR7, WFDC1

Silenced gene: PKN1
